STBD1
Homo sapiens, CM4AI KOLF21J CRISPRi Gene Perturbation Atlas, Harmonizome

Up-regulated genes (235):
A2M, ABCC3, ABHD15, ACER1, ACY1, ADCY4, ADRB2, ADRB3, AGR2, AHSG, AIFM3, AKR1D1, ALDH3B1, ARHGAP23, ARRB1, ASB12, ASCL5, ATG13, BLOC1S5, BTN1A1, C11orf96, C6orf58, CAPN3, CAPN9, CARD6,
CASR, CCDC9B, CCR8, CD8B, CDHR5, CDRT15L2, CEND1, CFAP90, CFAP99, CFB, CHRNA1, CHTF8, CIMIP2B, CIMIP2C, CIMIP5, CIST1, CLTB, CLUL1, CMKLR1, CNDP1, COMMD7, COX4I1, CRACDL, CRY2, CRYGB,
CRYZL2P-SEC16B, CTAGE9, CTNNBL1, CTXND1, CXCR2, DDI1, DEFB131B, DKK2, DNAH2, DNAJC25, DUOX2, EFCAB3, EIF2S3B, ELOVL3, ENPP1, ERICH3, EVC, FABP9, FBXL12, FBXO48, FGF23, FOSL2, FRMPD2, GADL1, GAL3ST2,
GALK1, GARIN1A, GAS2L1, GATA1, GBA2, GDPD3, GEMIN2, GGACT, GH1, GOLGA6B, GOLGA6L4, GPRASP3, GPRC5D, HAO2, HIGD1C, HPCA, IFITM10, IFT88, IL11, IL2RA, IL31RA, ISYNA1, ITGAL, JAZF1, KCNE4,
KCNK3, KCNT1, KIAA1217, KLK1, KRTAP13-4, LCNL1, LDB3, LIM2, LOC124906892, LPA, LRG1, LRRC46, LRRN4CL, LY6S, MAG, MALL, MEIS2, MFAP2, MS4A12, MTMR4, MXRA8, MYF6, NDNF, NELL1, NMUR2,
NPBWR1, NT5C1A, NT5DC4, NUTM2A, ODAD1, OR10A2, OR14A2, OR2A1, OR2AG2, OR52H1, OSCAR, OTP, OVOL1, P2RY2, P4HA1, PABPC1L2A, PARP15, PCDH9, PCDHGA7, PDE11A, PDE1B, PHYHIPL, PITX3, PIWIL3, PLA2G4B,
PLCH2, PNMA8B, PPEF2, PRB3, PRF1, PRICKLE4, PRSS35, PYGO1, R3HDML, RAB33A, RAI2, RELN, RGCC, RGS14, RIBC1, RIN1, RNF19A, RNF207, RPS8, RSAD2, RUMY3, SACK1A, SAR1B, SAXO5, SCHIP1,
SCN11A, SCN3B, SEPTIN14, SERPINI2, SH2D1B, SH3TC2, SIN3B, SIX2, SLC16A10, SLC25A16, SLC25A45, SLC26A7, SLC28A2, SLC35G5, SMIM31, SNAI2, SP140L, SPHK1, SPHKAP, SPMAP2, SPMIP9, SPTBN5, SULT6B1, TAFA3, TBC1D3L,
TEX26, TLR7, TLX2, TMEM229B, TMEM271, TMEM31, TMEM45B, TMEM88, TMPRSS11F, TNFSF15, TNNI1, TRIM15, TSNAXIP1, TTC22, TTLL13, UBXN10, UNC5CL, UPK1A, UTS2R, VSIG10L2, VSX1, VXN, WDR93, WDTC1, WFDC9,
WNT3A, WNT6, YIPF7, ZBTB16, ZDHHC19, ZFR2, ZNF350, ZNF547, ZNF593OS, ZWILCH
